Set: CRCGN015_MCF10A_48H:M15
Species: Homo sapiens
Database: Harmonizome dataset Carcinogenome Chemical Perturbation Carcinogenicity Signatures
Description: 1,2-dichloroethane 10.76 um perturbation at 48 h in MCF10A (Carcinogenome)
Set type: small molecule perturbation
Association: gene-small molecule perturbation associations by differential expression of gene following small molecule perturbation
Measurement: gene expression by L1000 assay

Increased expression (112):
- ZNF318 (zinc finger protein 318)
- PACSIN3 (protein kinase C and casein kinase substrate in neurons 3)
- ZNF586 (zinc finger protein 586)
- CCDC92 (coiled-coil domain containing 92)
- GRWD1 (glutamate rich WD repeat containing 1)
- ANO10 (anoctamin 10)
- CASQ2 (calsequestrin 2)
- FBXL12 (F-box and leucine rich repeat protein 12)
- MEF2C (myocyte enhancer factor 2C)
- MYF6 (myogenic factor 6)
- SLC12A6 (solute carrier family 12 member 6)
- TPM3 (tropomyosin 3)
- ZNF134 (zinc finger protein 134)
- ACTN2 (actinin alpha 2)
- MAP2K5 (mitogen-activated protein kinase kinase 5)
- RBMS3 (RNA binding motif single stranded interacting protein 3)
- CETP (cholesteryl ester transfer protein)
- PKIG (cAMP-dependent protein kinase inhibitor gamma)
- UNC13D (unc-13 homolog D)
- GALNT2 (polypeptide N-acetylgalactosaminyltransferase 2)
- ASB8 (ankyrin repeat and SOCS box containing 8)
- APOBEC2 (apolipoprotein B mRNA editing enzyme catalytic subunit 2)
- ZNF672 (zinc finger protein 672)
- BTAF1 (B-TFIID TATA-box binding protein associated factor 1)
- ZNF587B (zinc finger protein 587B)
- DUSP13A (dual specificity phosphatase 13A)
- ZNF211 (zinc finger protein 211)
- PLIN3 (perilipin 3)
- ARHGAP24 (Rho GTPase activating protein 24)
- NOP14 (NOP14 nucleolar protein)
- ASH1L (ASH1 like histone lysine methyltransferase)
- KRT76 (keratin 76)
- ACP6 (acid phosphatase 6, lysophosphatidic)
- BTNL8 (butyrophilin like 8)
- MEMO1 (mediator of cell motility 1)
- SLC35H1 (solute carrier family 35 member H1)
- ANKRD2 (ankyrin repeat domain 2)
- TLR6 (toll like receptor 6)
- RBM14-RBM4 (RBM14-RBM4 readthrough)
- GOLGA8A (golgin A8 family member A)
- HSPB7 (heat shock protein family B (small) member 7)
- RLIM (ring finger protein, LIM domain interacting)
- LAGE3 (L antigen family member 3)
- PPRC1 (PPARG related coactivator 1)
- ABCA6 (ATP binding cassette subfamily A member 6)
- IARS1 (isoleucyl-tRNA synthetase 1)
- TLR4 (toll like receptor 4)
- AGL (amylo-alpha-1,6-glucosidase and 4-alpha-glucanotransferase)
- CAMKMT (calmodulin-lysine N-methyltransferase)
- AGO4 (argonaute RISC component 4)
- SLC29A2 (solute carrier family 29 member 2)
- LMO7 (LIM domain 7)
- CHRNB1 (cholinergic receptor nicotinic beta 1 subunit)
- WDR48 (WD repeat domain 48)
- UIMC1 (ubiquitin interaction motif containing 1)
- MYL2 (myosin light chain 2)
- KCNA2 (potassium voltage-gated channel subfamily A member 2)
- ZXDC (ZXD family zinc finger C)
- MYH6 (myosin heavy chain 6)
- GORASP1 (golgi reassembly stacking protein 1)
- TRAT1 (T cell receptor associated transmembrane adaptor 1)
- C1QTNF3 (C1q and TNF related 3)
- MYL3 (myosin light chain 3)
- MYOZ2 (myozenin 2)
- MYL1 (myosin light chain 1)
- PHF2 (PHD finger protein 2)
- PABPC3 (poly(A) binding protein cytoplasmic 3)
- TNNC2 (troponin C2, fast skeletal type)
- ZNF419 (zinc finger protein 419)
- UBIAD1 (UbiA prenyltransferase domain containing 1)
- SMPX (small muscle protein X-linked)
- BLM (BLM RecQ like helicase)
- CPEB3 (cytoplasmic polyadenylation element binding protein 3)
- ADPRH (ADP-ribosylarginine hydrolase)
- CEP350 (centrosomal protein 350)
- DDB2 (damage specific DNA binding protein 2)
- COX6A2 (cytochrome c oxidase subunit 6A2)
- FAM114A2 (family with sequence similarity 114 member A2)
- MYOT (myotilin)
- MTTP (microsomal triglyceride transfer protein)
- ITGA9 (integrin subunit alpha 9)
- VAPA (VAMP associated protein A)
- ATP2A1 (ATPase sarcoplasmic/endoplasmic reticulum Ca2+ transporting 1)
- FAT4 (FAT atypical cadherin 4)
- MYH8 (myosin heavy chain 8)
- CR2 (complement C3d receptor 2)
- CSRP3 (cysteine and glycine rich protein 3)
- MYL11 (myosin light chain 11)
- RAPGEF6 (Rap guanine nucleotide exchange factor 6)
- FNBP4 (formin binding protein 4)
- KBTBD11 (kelch repeat and BTB domain containing 11)
- DAND5 (DAN domain BMP antagonist family member 5)
- MAPK9 (mitogen-activated protein kinase 9)
- TNNI2 (troponin I2, fast skeletal type)
- TNNI1 (troponin I1, slow skeletal type)
- CHAD (chondroadherin)
- NOC3L (NOC3 like DNA replication regulator)
- RPH3A (rabphilin 3A)
- DKC1 (dyskerin pseudouridine synthase 1)
- SLC25A3 (solute carrier family 25 member 3)
- ATAD2B (ATPase family AAA domain containing 2B)
- SCD5 (stearoyl-CoA desaturase 5)
- NEK7 (NIMA related kinase 7)
- CKM (creatine kinase, M-type)
- MKRN2 (makorin ring finger protein 2)
- GDF9 (growth differentiation factor 9)
- GTPBP8 (GTP binding protein 8)
- ENO3 (enolase 3)
- BPNT2 (3'(2'), 5'-bisphosphate nucleotidase 2)
- HTR1F (5-hydroxytryptamine receptor 1F)
- NSMAF (neutral sphingomyelinase activation associated factor)
- ABCA5 (ATP binding cassette subfamily A member 5)

Decreased expression (66):
- STUB1 (STIP1 homology and U-box containing protein 1)
- AKR7A2 (aldo-keto reductase family 7 member A2)
- HACD3 (3-hydroxyacyl-CoA dehydratase 3)
- ENOPH1 (enolase-phosphatase 1)
- NPDC1 (neural proliferation, differentiation and control 1)
- CD24 (CD24 molecule)
- AKR7A3 (aldo-keto reductase family 7 member A3)
- NUPR1 (nuclear protein 1, transcriptional regulator)
- RNF167 (ring finger protein 167)
- ATP6V0D1 (ATPase H+ transporting V0 subunit d1)
- ATP6V0C (ATPase H+ transporting V0 subunit c)
- TSR3 (TSR3 ribosome maturation factor)
- GBA1 (glucosylceramidase beta 1)
- DYNLT1 (dynein light chain Tctex-type 1)
- AP2S1 (adaptor related protein complex 2 subunit sigma 1)
- SEPHS2 (selenophosphate synthetase 2)
- RPL39L (ribosomal protein L39 like)
- AAMP (angio associated migratory cell protein)
- PSENEN (presenilin enhancer, gamma-secretase subunit)
- CTSD (cathepsin D)
- GUK1 (guanylate kinase 1)
- TSPAN15 (tetraspanin 15)
- ZDHHC4 (zDHHC palmitoyltransferase 4)
- STXBP2 (syntaxin binding protein 2)
- DEF8 (differentially expressed in FDCP 8 homolog)
- PPDPF (pancreatic progenitor cell differentiation and proliferation factor)
- MOSPD3 (motile sperm domain containing 3)
- MPDU1 (mannose-P-dolichol utilization defect 1)
- IFT57 (intraflagellar transport 57)
- PGAP6 (post-GPI attachment to proteins 6)
- ANKMY2 (ankyrin repeat and MYND domain containing 2)
- REEP5 (receptor accessory protein 5)
- C1QA (complement C1q A chain)
- TMEM176A (transmembrane protein 176A)
- GPAA1 (glycosylphosphatidylinositol anchor attachment 1)
- ABCA7 (ATP binding cassette subfamily A member 7)
- AOC1 (amine oxidase copper containing 1)
- GRINA (glutamate ionotropic receptor NMDA type subunit associated protein 1)
- EFHC1 (EF-hand domain containing 1)
- TREM2 (triggering receptor expressed on myeloid cells 2)
- CIAO2B (cytosolic iron-sulfur assembly component 2B)
- PPP4C (protein phosphatase 4 catalytic subunit)
- SELENBP1 (selenium binding protein 1)
- PYCARD (PYD and CARD domain containing)
- IL10RA (interleukin 10 receptor subunit alpha)
- TMEM177 (transmembrane protein 177)
- HILPDA (hypoxia inducible lipid droplet associated)
- EPHX1 (epoxide hydrolase 1)
- GRN (granulin precursor)
- PLVAP (plasmalemma vesicle associated protein)
- CDK5 (cyclin dependent kinase 5)
- MXI1 (MAX interactor 1, dimerization protein)
- LITAF (lipopolysaccharide induced TNF factor)
- ANTKMT (adenine nucleotide translocase lysine methyltransferase)
- HAAO (3-hydroxyanthranilate 3,4-dioxygenase)
- BEX2 (brain expressed X-linked 2)
- IGFBP2 (insulin like growth factor binding protein 2)
- RNF19B (ring finger protein 19B)
- AKIP1 (A-kinase interacting protein 1)
- ARMCX1 (armadillo repeat containing X-linked 1)
- JAG2 (jagged canonical Notch ligand 2)
- SPINT1 (serine peptidase inhibitor, Kunitz type 1)
- WDR13 (WD repeat domain 13)
- MT2A (metallothionein 2A)
- C1QB (complement C1q B chain)
- CBY1 (chibby 1, beta catenin antagonist)
